Silenced gene: RNASEL
Species: Homo sapiens
Database: CM4AI KOLF21J CRISPRi Gene Perturbation Atlas, Harmonizome

Up-regulated genes (228):
ABL2, ACTL10, ACTL7A, ADAM2, ADAMTS18, AGXT, AJM1, ALPK2, AMBN, AMOT, ANKRD17, ANKRD36C, ARF4, ARG1, ARHGEF1, ARMC12, ARSI, ATP2B3, AURKC, B3GNT9, B4GALNT1, BBS5, BMP3, C10orf90, C11orf98,
C22orf42, C2orf78, C7orf33, CAPN12, CARM1, CASQ2, CCDC83, CCN5, CD37, CFAP184, CHD1, CHRDL2, CHRNA6, CHSY3, CKM, CNIH2, CNOT8, CNTFR, COXFA4L2, COXFA4L3, CPHXL2, CPM, CPZ, CRTC2, CRYAA,
CSF1, CTRB1, CTSS, CYP1A1, CYP4A11, DMRT1, DMRTC1B, DNAH10, DNASE1L2, EGFLAM, EQTN, ERCC6, EVPLL, F7, FAM180A, FAM246C, FAM90A1, FATE1, FBXO40, FETUB, FFAR4, FGD2, FHL5, FMOD, FPR3,
GADL1, GARIN1A, GCM1, GDF10, GDF6, GJD2, GMNC, GNLY, GNMT, GOLGA6A, GPAT3, GPR149, GPR26, GPR52, GPR83, GPT, GREM1, GRIN3B, GRK6, GSTT2B, H3-5, H3-7, HADHB, HBG2, HES2,
HMGA2, HUS1B, HYPK, IFNL3, IL16, IL17F, IL22RA1, IMPDH2, ITGA11, KCNC2, KIAA1210, KIF1A, KISS1, KRT17, LDHC, LEKR1, LIMS4, LIN7A, LONRF2, LRIT3, LRRC32, LRRC59, LRRC7, LRRN4CL, LY6H,
LYZL6, MAGEB17, MEOX1, MEP1A, MID2, MISP3, MPL, MRPS23, MS4A18, MS4A4E, MS4A5, MSANTD3, MTCL1, MTNR1B, NIBAN3, NIM1K, NKD2, NLRP6, NT5C, NT5E, OLIG3, OOSP3, OR2AG1, OR6J1, PARP15,
PASD1, PAX3, PCDHB1, PCDHGA4, PDF, PECAM1, PHACTR3, PHF24, PITPNM1, PIWIL3, PLA2G2A, POPDC1, POTEI, POU4F1, PPP1R3G, PROKR2, PRR18, PRTN3, PTDSS1, PTH1R, PTRHD1, RANBP3L, RCOR1, RFX6, RPEL1,
RRAD, SAMD10, SAMD11, SCARF1, SELL, SLC22A11, SLC22A16, SLC22A8, SLC25A41, SLC26A1, SLC35D3, SLC51B, SLC5A9, SLC6A4, SLC6A7, SLC9B1, SMCO3, SNAI2, SRMS, STOML3, SUSD2, SYNE3, SYNPO2L, TAL2, TAMALIN,
TBC1D3L, TBC1D8, TEX13C, TFEC, TGM6, THTPA, TMEM31, TMEM45B, TMPPE, TMPRSS11A, TNKS, TRAF3IP2, TRAPPC11, TRAPPC3L, TRIM46, TTC5, TTR, TUBA3E, UBE2QL1, UGT1A10, UGT2B4, VWA5B2, XKR3, ZAN, ZBTB47,
ZNF98, ZNF99, ZPBP
